Set: CPC013 MCF7 24H-BRD-K05520923-10.0
Species: Homo sapiens
Database: Enrichr library LINCS L1000 Chem Pert
Set type: genes differentially expressed after treatment with a drug or compound
Resource: https://clue.io/

Up-regulated or higher (57):
GTF3C1, BATF, NR0B2, CPD, DNAH6, CDHR1, HNRNPH2, APEX1, C6orf15, INTS3, LSM14A, BTG1, GUCY1B2, PROS1, ALDH3B1, DSG2, CYP2E1, GAPDH, ERLIN1, ASRGL1, BTN3A2, HSD17B11, PSRC1, SORBS3, AMACR,
CBLL1, ATP6V0C, EIF1AX, USP14, CACNG4, SNCA, GUCY1B1, ZWINT, UBQLN2, FRS2, BHLHE40, CARMIL1, IRS4, FRMPD1, FUS, FBXL12, CALM1, TGM1, TRIM13, STK10, HAVCR1, DTNA, CAMK2B, AOX1, ADH5,
NPHP4, PTK2B, CST6, SMC1A, CEP76, LMO4, IDUA

Down-regulated or lower (38):
- ACTB (actin beta)
- ADAM3A (ADAM metallopeptidase domain 3A (pseudogene))
- AHCYL2 (adenosylhomocysteinase like 2)
- ANXA11 (annexin A11)
- APOC4 (apolipoprotein C4)
- APOL1 (apolipoprotein L1)
- ARL4C (ARF like GTPase 4C)
- ASB1 (ankyrin repeat and SOCS box containing 1)
- ATP6V1D (ATPase H+ transporting V1 subunit D)
- BAD (BCL2 associated agonist of cell death)
- BBS4 (Bardet-Biedl syndrome 4)
- BCAR3 (BCAR3 adaptor protein, NSP family member)
- BTD (biotinidase)
- C2CD2 (C2 calcium dependent domain containing 2)
- CD7 (CD7 molecule)
- CD86 (CD86 molecule)
- CDK16 (cyclin dependent kinase 16)
- CENPA (centromere protein A)
- CES3 (carboxylesterase 3)
- CLSTN1 (calsyntenin 1)
- CTNND1 (catenin delta 1)
- DEGS1 (delta 4-desaturase, sphingolipid 1)
- DRAM1 (DNA damage regulated autophagy modulator 1)
- DUSP3 (dual specificity phosphatase 3)
- EXOC2 (exocyst complex component 2)
- GNAS (GNAS complex locus)
- GRK3 (G protein-coupled receptor kinase 3)
- GUCY1A2 (guanylate cyclase 1 soluble subunit alpha 2)
- KERA (keratocan)
- KIF14 (kinesin family member 14)
- LAGE3 (L antigen family member 3)
- MOG (myelin oligodendrocyte glycoprotein)
- MYL9 (myosin light chain 9)
- P2RY13 (purinergic receptor P2Y13)
- RAB27A (RAB27A, member RAS oncogene family)
- STAT5B (signal transducer and activator of transcription 5B)
- TIMM17B (translocase of inner mitochondrial membrane 17B)
- TXNL4B (thioredoxin like 4B)
